# PHF8

Organism: Homo sapiens
Source: Harmonizome dataset CM4AI KOLF21J CRISPRi Gene Perturbation Atlas
Set type: gene perturbation
Association: gene-gene perturbation associations by differential expression of gene A following perturbation of gene B
Measurement: gene expression by RNA-seq

PHD finger protein 8. The protein encoded by this gene is a histone lysine demethylase that preferentially acts on histones in the monomethyl or dimethyl states. The encoded protein requires Fe(2+) ion, 2-oxoglutarate, and oxygen for its catalytic activity. Defects in this gene are a cause of mental retardation syndromic X-linked Siderius type (MRXSSD). Four transcript variants encoding different isoforms have been found for this gene. [provided by RefSeq, May 2010] (NCBI Entrez Gene Database, 23133)

Increased expression (255):
GJA9, GSTM5, LMO1, AADACL4, KCNJ9, UCN3, GABRA4, SHCBP1L, MIDN, MYOM3, TCAF2, DDN, TCHH, ZACN, ASB15, USP26, HEATR9, CD19, FGL2, PDIA2, NOXO1, TMEM151A, NCF1, C11orf87, SPRR1B,
FGF9, PRSS21, CYP4B1, DSPP, CD22, CD34, WNK4, ANKRD30B, PASD1, NRGN, ERAP2, CSNK2A3, ADAMTSL5, TMEM217, GMNC, S100A2, S100A5, C1GALT1C1L, HBM, OR51T1, OXT, CPLX3, LOXL4, CYP26C1, PPIAP39,
MGAT4D, SPI1, FMO1, SLC1A5, TMPRSS3, ZNF441, MAGI1, GATA3, UBE2QL1, CSAG1, CD300LF, GBP4, IRF2-DT, LOC124903372, ZNF593OS, MINDY4B, CFAP107, MEIOSIN, CBLIF, LORICRIN, GOLGA6L7, CES4A, DLK1, UTS2, AMBP,
CLDN5, CCDC13, TUBA3D, DMP1, PTPRC, REG4, PCDHA7, IL12RB1, OR2A25, VSX2, HPR, TACR2, INSRR, C1QTNF9, C1QTNF8, DTX3, SLPI, CBLN3, CD79A, SPMIP9, OR51B5, KLF17, C2CD4A, NPFFR1, GOLGA6A,
MKRN3, HSPA1L, ANKRD63, RETNLB, KLHL1, FATE1, C18orf63, RGS13, GNA15, CABP5, HGFAC, ERMN, KRT15, PLA2G4E, FOSB, SERINC4, NIPAL4, NPBWR1, SYT5, FKBP1C, OPTC, CSF1R, MYH7B, GPR62, SPHKAP,
HTR1B, PTPN20, P2RX6, SLC22A24, IL19, RRH, BCO1, BAHCC1, SPRR2D, RSPH10B, OR13A1, FZD1, NCAM1, CHRM1, GRAPL, C10orf90, AMER2, OR10G4, CHRDL2, CCDC166, FOXP3, TTC36, PF4V1, VWC2L, ANKRD33,
MMP3, RP1, FGF10, ACKR2, TRPM1, MOB3C, LOC112694756, EFNA1, PTPN7, ATOH7, COPE, DLG2, HAAO, BTF3L4, OPRK1, SPG21, OXER1, SPATS2L, YIPF2, SEPTIN2, NT5E, PTPRR, RPL13A, CCNB2, WAPL,
HORMAD2, RPS6KA5, PDHB, CACNA1A, DNAJC4, FRAT2, ARFGAP2, PVALB, VSIG10L, NUDCD3, TPM4, LIG3, C4orf51, EFCAB10, ANXA10, MATCAP2, VPS13A, CCDC77, AMMECR1, CNPY3, SARS1, AZIN1, KDR, AMIGO2, CHRM2,
TARS1, CYRIB, ITFG2, PLEKHH1, STX5, CKAP4, FOXB1, DYDC2, PHB1, UNK, SLC25A40, MAGEA4, DNAH2, CAPRIN2, PCBP4, TAF1C, KCTD17, FMO4, ZNF717, NEXMIF, RIMKLB, LTV1, PLS1, SPINDOC, CLK1,
CKAP2L, ZFHX2, IWS1, SEPTIN7, RPL14, MLXIP, ATXN7L3, DHRS4L2, COX7A2L, PPHLN1, MBNL3, NAV2, BMF, PRICKLE1, YY1AP1, SBSPON, SLC7A8, FGD4, PPIG, LARS1, E2F6, SMIM10L1, SLC16A5, VWDE, NBDY,
PLEKHA5, GABRA5, NOMO1, HAPSTR1, PGM1

Decreased expression (142):
TVP23A, OSMR, TOR4A, GRHL1, F3, LAMA3, DNAJC18, KRABD3, NOX3, PP2D1, PADI3, TLR3, DNAJC28, SMNDC1, RIPK4, YWHAG, WWTR1, TNFAIP3, NICN1, EVI2B, BLTP1, GADD45B, SLAIN2, PRPS1, ALG12,
CFAP52, CCNP, PPP2R5B, EID3, TOLLIP, CNNM2, PCDHB14, MOGAT3, TLDC2, PLAGL2, FAM181B, ACAN, OR5A1, TNNI1, WFDC13, DDX56, LYNX1, GIMAP4, TOMM20L, ACTR3C, GABRD, APOB, SLCO2B1, PNLIPRP2, PRDM7,
AMH, INSM1, HSD11B1, KCTD10, ARHGAP40, PCSK1, H3C13, AGA-DT, PELI1, XKRX, ADAM8, SPDYE17, BARX1, PRSS3, FNDC1, ZAR1L, C1QL3, DYNLL2, PCBP3, GRHL2, NUP62, GAA, DDX20, SENP1, PLSCR2,
INKA1, MYRF, STX1B, SLC3A1, FAM178B, AASDH, EIF4EBP2, TSNARE1, SPEF2, ETNPPL, G0S2, C1orf174, ATAD3B, PHF8, GTF2E1, ZNF518A, PROKR2, MTRR, IDH2, RASGEF1C, ZNF302, PLD6, H3C10, SYNM, DFFA,
DVL2, POLD1, SMIM20, KCNAB2, ZNF706, PPIL1, TMEM201, PARD6A, MPP7, GSTA4, USP44, CCNG2, TTLL7, GAREM2, LAMTOR1, HSD17B6, CDR2L, PRIMA1, JAKMIP1, CNFN, SSH2, NRF1, DUSP22, MRPL22, RTN4R,
ENO3, ELOF1, KAT2A, PRPH2, ZNF471, LCN2, PRICKLE2, DLC1, ZNF354B, CHST9, SMARCD1, PFDN2, PIBF1, UPF3B, PSMD14, DCP1B, LNP1
